# BE-95-OR23_0.01uM

Organism: Homo sapiens
Source: Harmonizome dataset NIBR DRUG-seq U2OS MoA Box Gene Expression Profiles
Set type: drug perturbation
Association: gene-drug perturbation associations by differential expression of gene following drug perturbation
Measurement: gene expression by RNA-seq

Dose=0.01uM, (R)-2-Hydroxy-N,N-dimethyl-3-((2-((1-(5-methylfuran-2-yl)propyl)amino)-3,4-dioxocyclobut-1-en-1-yl)amino)benzamide, Chemokine CXCR2 (IL-8 beta Receptor) Antagonists;Angiogenesis Inhibitors;Apoptosis Inducers;Chemokine CXCR1 (IL-8 alpha Receptor) Antagonists targeting CXCR1, CXCR2 (Novartis, 9865554)

Decreased expression (2):
DPYSL2, RNF8

Link: https://pubchem.ncbi.nlm.nih.gov/compound/9865554
